BRD-K15409150_-666_MCF7_6.0_h_10.0_um
Homo sapiens, Harmonizome dataset LINCS L1000 CMAP Signatures of Differentially Expressed Genes for Small Molecules

Set type: small molecule perturbation
Association: gene-small molecule associations by differential expression of gene following small molecule perturbation
Measurement: gene expression by L1000 assay

Increased expression (6):
GDF15, THBS1, INSIG1, MAN1A1, P4HB, HERPUD1

Decreased expression (2):
- HP (haptoglobin)
- ID4 (inhibitor of DNA binding 4)
